# BRD-K05104363_PD-184352_HS578T_24_h_0.04_um

Organism: Homo sapiens
Source: Harmonizome dataset LINCS L1000 CMAP Signatures of Differentially Expressed Genes for Small Molecules
Set type: small molecule perturbation
Association: gene-small molecule associations by differential expression of gene following small molecule perturbation
Measurement: gene expression by L1000 assay

Increased expression (48):
- 1060P11.3
- ALCAM (activated leukocyte cell adhesion molecule)
- ANXA4 (annexin A4)
- ASMTL (acetylserotonin O-methyltransferase like)
- ATP1B1 (ATPase Na+/K+ transporting subunit beta 1)
- BLVRB (biliverdin reductase B)
- BST2 (bone marrow stromal cell antigen 2)
- CD59 (CD59 molecule (CD59 blood group))
- COL3A1 (collagen type III alpha 1 chain)
- CRYAB (crystallin alpha B)
- CXCL13 (C-X-C motif chemokine ligand 13)
- DDR1 (discoidin domain receptor tyrosine kinase 1)
- DHCR24 (24-dehydrocholesterol reductase)
- DUSP10 (dual specificity phosphatase 10)
- ENPP2 (ectonucleotide pyrophosphatase/phosphodiesterase 2)
- EPAS1 (endothelial PAS domain protein 1)
- FEZ2 (fasciculation and elongation protein zeta 2)
- FLRT3 (fibronectin leucine rich transmembrane protein 3)
- GAB2 (GRB2 associated binding protein 2)
- GSTP1 (glutathione S-transferase pi 1)
- IFITM1 (interferon induced transmembrane protein 1)
- IFITM2 (interferon induced transmembrane protein 2)
- IGHM (immunoglobulin heavy constant mu)
- IGKC (immunoglobulin kappa constant)
- IGKV1-5 (immunoglobulin kappa variable 1-5)
- IGKV4-1 (immunoglobulin kappa variable 4-1)
- IGL (immunoglobulin lambda locus)
- JCHAIN (joining chain of multimeric IgA and IgM)
- KRT16 (keratin 16)
- LAGE3 (L antigen family member 3)
- LCN2 (lipocalin 2)
- LDLR (low density lipoprotein receptor)
- LPL (lipoprotein lipase)
- ME1 (malic enzyme 1)
- MFAP5 (microfibril associated protein 5)
- NNMT (nicotinamide N-methyltransferase)
- NPR3 (natriuretic peptide receptor 3)
- NXN (nucleoredoxin)
- PDIA5 (protein disulfide isomerase family A member 5)
- PYCARD (PYD and CARD domain containing)
- QPRT (quinolinate phosphoribosyltransferase)
- RAB38 (RAB38, member RAS oncogene family)
- RBP1 (retinol binding protein 1)
- S100A9 (S100 calcium binding protein A9)
- SELENOP (selenoprotein P)
- TSC22D3 (TSC22 domain family member 3)
- XIST (X inactive specific transcript)
- YPEL5 (yippee like 5)

Decreased expression (70):
- ATAD2 (ATPase family AAA domain containing 2)
- NT5E (5'-nucleotidase ecto)
- FOSL1 (FOS like 1, AP-1 transcription factor subunit)
- PEG3 (paternally expressed 3)
- CDK1 (cyclin dependent kinase 1)
- DDX3Y (DEAD-box helicase 3 Y-linked)
- DHRS2 (dehydrogenase/reductase 2)
- CDC6 (cell division cycle 6)
- RNF128 (ring finger protein 128)
- ETV1 (ETS variant transcription factor 1)
- F5 (coagulation factor V)
- SPRY2 (sprouty RTK signaling antagonist 2)
- FEN1 (flap structure-specific endonuclease 1)
- ENC1 (ectodermal-neural cortex 1)
- STX1A (syntaxin 1A)
- ASF1B (anti-silencing function 1B histone chaperone)
- NPY (neuropeptide Y)
- RHOBTB3 (Rho related BTB domain containing 3)
- RRM2 (ribonucleotide reductase regulatory subunit M2)
- PDE8B (phosphodiesterase 8B)
- LIG1 (DNA ligase 1)
- MCM4 (minichromosome maintenance complex component 4)
- NET1 (neuroepithelial cell transforming 1)
- CENPU (centromere protein U)
- TYMS (thymidylate synthetase)
- NEMP1 (nuclear envelope integral membrane protein 1)
- CCNE2 (cyclin E2)
- PRKDC (protein kinase, DNA-activated, catalytic subunit)
- GINS2 (GINS complex subunit 2)
- CCNA2 (cyclin A2)
- CCND1 (cyclin D1)
- STMN1 (stathmin 1)
- CAMK2N1 (calcium/calmodulin dependent protein kinase II inhibitor 1)
- CCNF (cyclin F)
- DHFR (dihydrofolate reductase)
- DTL (denticleless E3 ubiquitin protein ligase adapter)
- ZWINT (ZW10 interacting kinetochore protein)
- RFC2 (replication factor C subunit 2)
- GATM (glycine amidinotransferase)
- MELK (maternal embryonic leucine zipper kinase)
- IGF2BP3 (insulin like growth factor 2 mRNA binding protein 3)
- MYBL1 (MYB proto-oncogene like 1)
- PCLAF (PCNA clamp associated factor)
- RPS4Y1 (ribosomal protein S4 Y-linked 1)
- CDC25A (cell division cycle 25A)
- RGS17 (regulator of G protein signaling 17)
- PHLDA1 (pleckstrin homology like domain family A member 1)
- CSGALNACT1 (chondroitin sulfate N-acetylgalactosaminyltransferase 1)
- MCM7 (minichromosome maintenance complex component 7)
- MCM6 (minichromosome maintenance complex component 6)
- GCH1 (GTP cyclohydrolase 1)
- SFRP1 (secreted frizzled related protein 1)
- CXCL11 (C-X-C motif chemokine ligand 11)
- DKK1 (dickkopf Wnt signaling pathway inhibitor 1)
- ITGB3BP (integrin subunit beta 3 binding protein)
- MAN1A1 (mannosidase alpha class 1A member 1)
- GINS1 (GINS complex subunit 1)
- SUV39H1 (SUV39H1 histone lysine methyltransferase)
- FKBP1A (FKBP prolyl isomerase 1A)
- HELLS (helicase, lymphoid specific)
- CDC45 (cell division cycle 45)
- UBE2E3 (ubiquitin conjugating enzyme E2 E3)
- TFPI2 (tissue factor pathway inhibitor 2)
- LMNB1 (lamin B1)
- CD24 (CD24 molecule)
- MCM3 (minichromosome maintenance complex component 3)
- ITGB1BP1 (integrin subunit beta 1 binding protein 1)
- CCND2 (cyclin D2)
- ASPH (aspartate beta-hydroxylase)
- TOP2A (DNA topoisomerase II alpha)
